Organism: Homo sapiens
Source: Enrichr library Table Mining of CRISPR Studies
Set type: hits from tables of published CRISPR screens

Genes (23):
PDIA3, VDAC2, HSPD1, FABP7, LMNB1, IMMT, GAPDH, GSTA4, CRABP1, PGAM1, C1QBP, HSPA8, SDHA, TRMO, ATP5F1A, HSPB1, ACTB, RCN2, CYB5B, TOMM40, HNRNPH1, HSPA5, FUBP1

Set: Fc es levels change fold, PMC5401558 (Table1)
Study: PMC5401558
